Organism: Homo sapiens
Source: Enrichr library LINCS L1000 Chem Pert
Set type: genes differentially expressed after treatment with a drug or compound
Resource: https://clue.io/

Up-regulated or higher (50):
- ABCF3 (ATP binding cassette subfamily F member 3)
- ADSL (adenylosuccinate lyase)
- AFF1 (ALF transcription elongation factor 1)
- AGPAT2 (1-acylglycerol-3-phosphate O-acyltransferase 2)
- AKR1C3 (aldo-keto reductase family 1 member C3)
- AKT3 (AKT serine/threonine kinase 3)
- ALDH6A1 (aldehyde dehydrogenase 6 family member A1)
- APMAP (adipocyte plasma membrane associated protein)
- APOE (apolipoprotein E)
- ARHGEF16 (Rho guanine nucleotide exchange factor 16)
- ARID4A (AT-rich interaction domain 4A)
- ASXL2 (ASXL transcriptional regulator 2)
- ATF4 (activating transcription factor 4)
- ATG9A (autophagy related 9A)
- B9D2 (B9 domain containing 2)
- C5 (complement C5)
- CCHCR1 (coiled-coil alpha-helical rod protein 1)
- CCL19 (C-C motif chemokine ligand 19)
- CCND2 (cyclin D2)
- CDC14A (cell division cycle 14A)
- CDKN2D (cyclin dependent kinase inhibitor 2D)
- CHEK1 (checkpoint kinase 1)
- CNTN1 (contactin 1)
- CRTAP (cartilage associated protein)
- CRY2 (cryptochrome circadian regulator 2)
- DCAF11 (DDB1 and CUL4 associated factor 11)
- DHDDS (dehydrodolichyl diphosphate synthase subunit)
- DNAH3 (dynein axonemal heavy chain 3)
- DNAI2 (dynein axonemal intermediate chain 2)
- DNASE1L1 (deoxyribonuclease 1 like 1)
- EBAG9 (estrogen receptor binding site associated antigen 9)
- EI24 (EI24 autophagy associated transmembrane protein)
- ENPP1 (ectonucleotide pyrophosphatase/phosphodiesterase 1)
- ENSA (endosulfine alpha)
- FBXO9 (F-box protein 9)
- FBXW10B (F-box and WD repeat domain containing 10B)
- FRS3 (fibroblast growth factor receptor substrate 3)
- GID8 (GID complex subunit 8 homolog)
- GPD2 (glycerol-3-phosphate dehydrogenase 2)
- GPR37 (G protein-coupled receptor 37)
- H2BC8 (H2B clustered histone 8)
- HEBP1 (heme binding protein 1)
- HLF (HLF transcription factor, PAR bZIP family member)
- HLTF (helicase like transcription factor)
- NALF2 (NALCN channel auxiliary factor 2)
- P4HA2 (prolyl 4-hydroxylase subunit alpha 2)
- PDE4DIP (phosphodiesterase 4D interacting protein)
- SGF29 (SAGA complex associated factor 29)
- SZRD1 (SUZ RNA binding domain containing 1)
- VAV3 (vav guanine nucleotide exchange factor 3)

Down-regulated or lower (28):
- ZNHIT6 (zinc finger HIT-type containing 6)
- LGI1 (leucine rich glioma inactivated 1)
- TARBP1 (tRNA guanosine 2 -O-methyltransferase TARBP1)
- NRTN (neurturin)
- ZNF787 (zinc finger protein 787)
- BLVRA (biliverdin reductase A)
- ZNF79 (zinc finger protein 79)
- AURKA (aurora kinase A)
- ESR1 (estrogen receptor 1)
- LZTS1 (leucine zipper tumor suppressor 1)
- ZNF783 (zinc finger protein 783)
- ZNF468 (zinc finger protein 468)
- ZNF586 (zinc finger protein 586)
- KLHL22 (kelch like family member 22)
- CASP6 (caspase 6)
- LLPH (LLP homolog, long-term synaptic facilitation factor)
- C2CD2 (C2 calcium dependent domain containing 2)
- MPP3 (MAGUK p55 scaffold protein 3)
- IL17RB (interleukin 17 receptor B)
- GPR135 (G protein-coupled receptor 135)
- ZNHIT2 (zinc finger HIT-type containing 2)
- FOXG1 (forkhead box G1)
- ZNHIT3 (zinc finger HIT-type containing 3)
- AQP1 (aquaporin 1 (Colton blood group))
- LDLRAP1 (low density lipoprotein receptor adaptor protein 1)
- NRSN2 (neurensin 2)
- ARID4B (AT-rich interaction domain 4B)
- LILRB3 (leukocyte immunoglobulin like receptor B3)

Set: CPC014 PC3 24H-mls-0435541.0001-10.0
